# CPC006 PL21 6H-tpca-1-10.0

Organism: Homo sapiens
Source: Enrichr library LINCS L1000 Chem Pert
Set type: genes differentially expressed after treatment with a drug or compound
Resource: https://clue.io/

Up-regulated or higher (77):
- NFIB (nuclear factor I B)
- BAHCC1 (BAH domain and coiled-coil containing 1)
- DYSF (dysferlin)
- CCL25 (C-C motif chemokine ligand 25)
- CCNC (cyclin C)
- DLEC1 (DLEC1 cilia and flagella associated protein)
- RAD50 (RAD50 double strand break repair protein)
- SLC27A3 (solute carrier family 27 member 3)
- ODAD2 (outer dynein arm docking complex subunit 2)
- CTRB2 (chymotrypsinogen B2)
- RBPMS (RNA binding protein, mRNA processing factor)
- ATP2C1 (ATPase secretory pathway Ca2+ transporting 1)
- ITGA1 (integrin subunit alpha 1)
- IFNGR1 (interferon gamma receptor 1)
- LSM14A (LSM14A mRNA processing body assembly factor)
- TCF7 (transcription factor 7)
- ANKRD10 (ankyrin repeat domain 10)
- DCAF10 (DDB1 and CUL4 associated factor 10)
- TRPM3 (transient receptor potential cation channel subfamily M member 3)
- HIP1R (huntingtin interacting protein 1 related)
- TBC1D1 (TBC1 domain family member 1)
- AP3S2 (adaptor related protein complex 3 subunit sigma 2)
- CHML (CHM like Rab escort protein)
- COA1 (cytochrome c oxidase assembly factor 1)
- SYNRG (synergin gamma)
- RASA1 (RAS p21 protein activator 1)
- ADCY3 (adenylate cyclase 3)
- ATP6V1E1 (ATPase H+ transporting V1 subunit E1)
- DAXX (death domain associated protein)
- NRP2 (neuropilin 2)
- CCND2 (cyclin D2)
- DCSTAMP (dendrocyte expressed seven transmembrane protein)
- IFI44 (interferon induced protein 44)
- EPS15 (epidermal growth factor receptor pathway substrate 15)
- ASRGL1 (asparaginase and isoaspartyl peptidase 1)
- PPP1R12B (protein phosphatase 1 regulatory subunit 12B)
- ADSL (adenylosuccinate lyase)
- CYP46A1 (cytochrome P450 family 46 subfamily A member 1)
- HTR1A (5-hydroxytryptamine receptor 1A)
- ITGA10 (integrin subunit alpha 10)
- KCNK1 (potassium two pore domain channel subfamily K member 1)
- HIGD2A (HIG1 hypoxia inducible domain family member 2A)
- ESR1 (estrogen receptor 1)
- MARS1 (methionyl-tRNA synthetase 1)
- TRIM13 (tripartite motif containing 13)
- BAZ2A (bromodomain adjacent to zinc finger domain 2A)
- EI24 (EI24 autophagy associated transmembrane protein)
- IL16 (interleukin 16)
- NPAS2 (neuronal PAS domain protein 2)
- MFSD1 (major facilitator superfamily domain containing 1)
- AGK (acylglycerol kinase)
- HSPG2 (heparan sulfate proteoglycan 2)
- MAPKAPK2 (MAPK activated protein kinase 2)
- LOC100508797
- VAPB (VAMP associated protein B and C)
- PLIN3 (perilipin 3)
- NUSAP1 (nucleolar and spindle associated protein 1)
- TAOK2 (TAO kinase 2)
- DUSP26 (dual specificity phosphatase 26)
- KIF18B (kinesin family member 18B)
- SHB (SH2 domain containing adaptor protein B)
- NPAS1 (neuronal PAS domain protein 1)
- INPP5D (inositol polyphosphate-5-phosphatase D)
- LPAL2 (lipoprotein(a) like 2 (pseudogene))
- HCRT (hypocretin neuropeptide precursor)
- NTRK2 (neurotrophic receptor tyrosine kinase 2)
- GPC4 (glypican 4)
- IL6ST (interleukin 6 cytokine family signal transducer)
- WASHC3 (WASH complex subunit 3)
- PKP3 (plakophilin 3)
- PDLIM4 (PDZ and LIM domain 4)
- HIGD1B (HIG1 hypoxia inducible domain family member 1B)
- CAPN10 (calpain 10)
- C5 (complement C5)
- KDM4B (lysine demethylase 4B)
- KIRREL1 (kirre like nephrin family adhesion molecule 1)
- ADIPOR2 (adiponectin receptor 2)

Down-regulated or lower (91):
ABHD2 ARRB2 SRC BSPRY FUBP1 ASIC2 BID CBX8 NREP KEAP1 HSPH1 UBR5 C2 CLN8 SKIC2 UTP25 CENPC CORO1A CCL5 FHL1 CNOT8 CDK2 ZNF586 XBP1 NRAS
ACKR1 SMNDC1 ADAMTS8 INAVA CRK ZNF821 MMP1 PTK2 NAXD MELK FLAD1 CALU CAPNS1 DUSP4 HTR5A IKBKB PECR CIAPIN1 GMNN CLEC1B ATP2B2 C9 TSPAN3 ZNF862 EN1
ATP6V1D IKBKE CPNE6 IL13RA1 ZNF83 HELZ IMPG1 CRYZL1 CD80 ALDOA AMACR DDX18 HNRNPH2 NTRK2 PCLAF IQGAP1 CYP4A11 EML3 FLNA CCL8 CLCN7 GRN GUK1 DNAJC9 NCK2
B3GALT4 RPS6KA1 KIF20A AGBL5 ARHGAP33 HEMK1 P4HTM ACAA1 ARHGAP35 RPL39L CACNB1 ANXA11 HFE PLPP1 CDK1 PTPRF
